B3GALT6
Homo sapiens, CM4AI KOLF21J CRISPRi Gene Perturbation Atlas, Harmonizome

Up-regulated genes (234):
AATF, ABCD2, ACKR3, ACTB, ACTG2, ACVRL1, ADAD1, ADAM18, ADCY10, ADGRD1, ADIPOQ, AGMO, AKR7A3, ALDH2, AQP6, ARL15, ARL4D, ASB5, ASCL2, ASCL5, BIRC3, BIRC7, BNC1, BSND, BTBD19,
C14orf39, C1orf185, C21orf91, C2orf66, CBLN3, CCN3, CD276, CD8A, CELF3, CETP, CFAP99, CHRNE, CHST13, CHST5, CISD3, CLCNKB, CLEC14A, CLEC2A, CLEC9A, CLN5, COL14A1, COL20A1, COLEC10, CPLX4, CRYBB2,
CTH, CTSW, CTTNBP2, CYSLTR1, DEFB135, DFFA, DHRS9, DKK4, DLG1, DMRT3, DMRTC1B, DNAJA4, DUOXA1, DUSP13B, EFCAB3, ENPP7, EPB42, EPCIP, EVI2A, EXOC3L1, EXTL1, FAM78B, FAM90A11, FBXO33, FCAMR,
FGL1, FKTN, FNDC9, FOXA1, FPR3, GAD1, GAL, GH1, GHR, GJB1, GJB5, GNG13, GOT1, GPR142, GSTA1, GTF2H2C, H2BW1, HES7, HMGB4, HSPBAP1, HUNK, IFITM10, IL10RA, IL1B, IL5,
IL5RA, ISLR2, KCNA7, KCNV1, KCTD7, KDM6A, KLF4, KLHL1, LAIR1, LAT2, LCP1, LOC124903317, LOX, LRP1, LRRC71, LRRIQ4, LYPLA2, LYVE1, MAGEA2B, MAGEB1, MAGEC3, MEIKIN, MEX3B, MMP12, MS4A15,
MUC12, MUC13, MUCL1, MYL2, NAA11, NADSYN1, NANOS3, NBPF14, NDUFAF3, NFAM1, NOA1, NPHS2, NRG2, NTRK2, NYX, OAS1, OR2D3, OR2T33, OR4D9, OR52A5, OR52N2, PCNP, PCNX4, PDILT, PF4V1,
PGM5, PHLDB2, PKM, PLA2G1B, PLEKHH1, POLR2I, POPDC2, POU3F1, PRDM13, PSKH2, PTCRA, PTK6, PURG, QKI, REC114, RGS8, RHOXF2B, RMDN3, RNF39, RPS21, RS1, RSPH10B, RTCB, RTP4, S100A9,
SAMD4A, SCUBE2, SDCCAG8, SERPINA10, SH3TC2, SLC11A1, SLC17A3, SLC2A3, SLC39A9, SLC4A1, SLC6A20, SLC6A4, SLC9A3, SMIM35, SMLR1, SMTNL1, SNTN, SNX25, SP140, SPEM1, SPP2, SRGN, SRXN1, SSTR1, STIM2,
STPG3, SURF6, SYN1, SYNGR4, TAGAP, TAS2R10, TAS2R13, TAS2R43, TAX1BP3, TEP1, TLR4, TLR7, TM4SF20, TMBIM6, TMEM185B, TMEM47, TMPRSS15, TNNT1, TUSC3, UBE2E2, UCP3, UPK3B, VHL, VSIG10L2, VWC2L,
WASHC2C, WNT7A, WNT8B, ZBTB1, ZC2HC1A, ZNF132, ZNF397, ZNF575, ZNF98
